# CRCGN010_HEPG2_24H:N23

Organism: Homo sapiens
Source: Harmonizome dataset Carcinogenome Chemical Perturbation Carcinogenicity Signatures
Set type: small molecule perturbation
Association: gene-small molecule perturbation associations by differential expression of gene following small molecule perturbation
Measurement: gene expression by L1000 assay

5,7-dichloro-4-(4-fluorophenoxy)quinoline 1.34 um perturbation at 24 h in HEPG2 (Carcinogenome)

Increased expression (25):
CYCS, GSTZ1, NOTCH1, PPARG, MSRA, P4HTM, MYLK, PEX11A, CXCR4, GATA3, IKZF1, GFOD1, LPAR2, MEST, PRR15L, COPS7A, LCN2, KDM5A, DIPK1A, TMPRSS3, DYRK3, NUCB2, CA12, BIRC2, ARHGAP8

Decreased expression (26):
GNAS, IARS2, TLR4, FASTKD5, ENOPH1, CCNB2, HERPUD1, HMGCS1, CASP3, TCTN1, OXA1L, MGAT4B, EIF5, VDAC1, TOR1A, IFRD2, SV2A, HYOU1, EDEM1, ODAM, CYFIP1, MAP4K4, PABPC1, TNFRSF11B, CSPG4,
ACVR1
